Organism: Homo sapiens
Source: Enrichr library LINCS L1000 Chem Pert
Set type: genes differentially expressed after treatment with a drug or compound
Resource: https://clue.io/

Up-regulated or higher (90):
AAGAB, ACAA2, ADH5, ADRA1A, AHNAK, AKT1, ALDOB, AMT, AMZ2, ANKRD12, APBA1, ARID1A, ASMTL-AS1, ASXL2, ATP1A1, ATP6V1E1, AZGP1P1, BBS4, BCR, BNC2, C6orf62, CACYBP, CAPZA2, CASKIN2, CCDC186,
CCHCR1, CCNF, CCR3, CD81, CDC40, CDHR1, CDKN2D, CHD3, CLN3, CMPK1, CRBN, CREB1, CTRB2, CYP3A43, DDX18, DHX29, DNAI2, DNASE1L1, DSP, DTL, DTNB, EBAG9, ELK4, EP300, ERG,
ERGIC3, ERLIN1, FAM149B1, GAPDH, GLRA3, GNAI3, GNAS, GNL3L, HCG4, HEBP1, HEMK1, HLF, HLTF, HOXA11, IGHM, IL6ST, IRS4, KAT7, KHDRBS3, KRT12, LST1, NFATC3, NR0B1, NR0B2, OGT,
PCCB, PMM2, POLD4, PROS1, PRY, PTK2B, RAD50, RBMX, SMC1A, SMNDC1, SYNGR3, SZRD1, TRPM3, UTP25, WASHC3

Down-regulated or lower (74):
ATXN2L GPD2 IL22RA1 MAPKBP1 NRP1 TCF12 HIP1R ADAMTS7 GPR161 ASF1B DTX2 EPM2AIP1 ZNF132 NR4A2 CALU ATP2A3 ITGB5 ZWILCH YRDC KLHL22 COPS7B GRM4 MYL9 COPE NRSN2
EPN1 MVB12B FASTKD5 OR10J1 PTMA F11R PRNP LPCAT4 BORA IGFBP1 GGT1 CNOT4 ENPP1 MFSD1 ZWINT BHLHE40 NRTN DR1 LSR ARHGEF18 IDH3G DCUN1D4 AURKA FXYD6 KIFBP
ACOX1 FERMT2 CASP10 IFT74 ACKR4 HFE TRAPPC6A COPS8 CTTN CAPN3 TRIM2 DDR2 CAPRIN1 CHD8 DYRK2 FZD1 SPAG7 PRKCI ITGB6 HUNK IGFBP2 ADAMTS8 NTRK2 CDC14B

Gene list: CPC009 PC3 24H-BRD-K42489623-10.0
